# IL1RAPL1

Organism: Homo sapiens
Source: Harmonizome dataset LINCS L1000 CMAP CRISPR Knockout Consensus Signatures
Set type: gene perturbation
Association: gene-gene associations by differential expression of gene A following perturbation of gene B
Measurement: gene expression by L1000 assay

interleukin 1 receptor accessory protein-like 1. The protein encoded by this gene is a member of the interleukin 1 receptor family and is similar to the interleukin 1 accessory proteins. It is most closely related to interleukin 1 receptor accessory protein-like 2 (IL1RAPL2). This gene and IL1RAPL2 are located at a region on chromosome X that is associated with X-linked non-syndromic mental retardation. Deletions and mutations in this gene were found in patients with mental retardation. This gene is expressed at a high level in post-natal brain structures involved in the hippocampal memory system, which suggests a specialized role in the physiological processes underlying memory and learning abilities. [provided by RefSeq, Jul 2008] (NCBI Entrez Gene Database, 11141)

Increased expression (250):
CA2 POLE2 CXCL14 PRDX2 ITGAE NRGN CPVL TXNDC9 DNAJA3 GSTO1 SKIC8 TIMM9 FAM162A RPA3 AK4 HBB MECOM PPA2 COMMD10 NTS COMMD8 FGL2 LSM2 CDCA4 ARID4A
CASP10 RNASE1 KRCC1 SMC1A SPON1 SELENOP AP1S2 CCNA2 BIRC5 C7 FKBP1B DLGAP5 MAD2L1 CASP1 RAB32 ASH2L ECI2 CDKN3 PTGS2 DCK OIP5 HADHA DNASE1L3 TMEM14B PRKAR2B
IMPA2 NUSAP1 BCL11A HPF1 GEMIN2 MAT2B PXMP2 CHEK2 TMX1 NDN ALG5 CXCL12 GGH ITGB3BP NREP COPS4 SLC35A5 CAPZA2 PLPBP TPGS2 FCER1A GCA BEX3 PRKACB PEX3
NDUFB6 CDC42 RSL24D1 CA9 ATF1 SIVA1 CST3 RNASEH2A OLFM1 SELENOW CD48 DACH1 ASF1B PEX2 ARPC5 TMEM126B PPP2R3C MRPL58 VBP1 GCH1 NSG1 NSL1 SNCA BST2 NMU
CARHSP1 EAF2 SST MYCN AKR7A3 RMI1 NDUFS4 RPS5 LST1 LSM6 THYN1 TMSB15A KRT10 LANCL1 FRZB TSPAN6 CGRRF1 BEX1 TYRP1 THBS1 MED28 CDK1 CRYL1 PGAM1 NR2F2
LGALS2 SRP9 CD2 CPB1 CCNB2 PTK2 TMEM165 NPY1R NDUFB5 PLA2G2A NPTX2 ELOVL6 EEF1E1 COX7B PRIM1 GET3 NIF3L1 NQO2 HIGD1A EVI2A ACAT2 SLC37A4 CNOT8 INSIG1 DCXR
LSM1 MSMO1 MRPL39 STMN1 AKR7A2 RWDD1 VCAM1 SPC25 PPP3CB RNF5 IRF8 HAT1 CLIC2 CARMIL1 METTL5 ADH1B MMD MRPL42 SEPTIN10 NFU1 TMEM45A BMP4 TNFSF10 PCK1 NANOG
PTGER3 CD300A NME7 HOXB6 CNIH1 PSMA3 ASF1A TMBIM4 PDCD10 HINT1 LAPTM4B NDUFAB1 PRDX4 RGS10 CFI FUT8 ZNHIT3 LY86 CLCA1 PIMREG PDE2A RAB38 PSMA2 RPL26L1 MAGT1
FABP1 GNG10 LYVE1 MRPL17 MAL GIN1 RBBP4 ID1 AGTR1 STOML2 ATG5 LYRM4 ILK EIF5A MRPL48 RNASE6 CLEC10A PRDX3 TRMT5 ADI1 TMEM38B MCUB EMX2 HLA-DOB RPS6KA5
LBR APIP GTPBP8 CYB5A ADD3 PBK ASNSD1 MRPS18B GLO1 THOC7 LOX TFPI BDH2 PLN GINS2 CLEC2B RPP30 SEC23A EGLN3 PTTG1 SKP1 CKS1B HOXB2 RARRES2 YIPF5

Decreased expression (248):
KRT7, TCTA, KRT15, APOD, TACSTD2, GABRP, KRT18, KRT14, HSPA1A, DSP, SIK1, YBX3, PEG10, SCGB2A2, ANXA1, S100A11, IER5, IRS2, MX1, MLPH, POSTN, SYNM, KRT8, IFI27, TNFRSF10B,
RRAGD, DNAJB2, TACC2, KRT19, GNAS, S100A10, AGR2, CCN2, NEAT1, DDAH1, CRYAB, GPRC5A, MMP7, MAGEA12, CDKN1A, NEBL, INHBA, NAV2, SERPINB2, SPATA20, POU2AF1, PLXNA1, PLXNB2, HSPB8, HMOX1,
HSPH1, TGM2, KRT23, SLC24A3, AZGP1, PAX5, MAGEA3, COL15A1, GADD45A, S100P, TAOK3, CTSA, VTCN1, STAT1, CXCL5, SLC38A1, CXCL13, WASHC4, MET, MICAL1, EPCAM, COL5A2, IGF2R, PABPC4, LCN2,
VEGFA, JAK1, ISG20, MID1, RFTN1, STC1, FNDC3B, PPP1R15A, VPREB1, MAGEA1, CXCL1, HLA-DQA1, STC2, PTPRE, SCGB1D2, SCPEP1, SCGB2A1, PLXND1, PERP, G6PD, PLAAT3, PLCB4, PDE8B, QPCT, AEBP1,
FTH1, EFHD1, KRT5, BIK, ZDHHC11, AMIGO2, SORBS2, EGFL6, TM9SF3, TUFT1, RGCC, ISG15, STK26, KCNJ16, CX3CL1, MSMB, PARP12, LAMC2, VGLL4, PLK2, CX3CR1, LTF, PRAME, COL16A1, IRS1,
PRSS23, ALOX5, VAMP1, PKD1P1, NID2, MYO6, FAM50A, DRAM1, BTG1, INHBB, CYP24A1, GPNMB, KRT81, COL7A1, RIN2, DUSP10, DHRS2, TTC39A, SQSTM1, GOLM1, BASP1, HIP1R, CYP4B1, TRAF3IP2, AKAP9,
CHST11, OSR2, MYH9, XIC, CLDN4, MMP1, TM4SF1, CRISPLD2, RGS16, RABEP2, GALC, ELF5, FKBP11, SLC5A6, NPIPA1, AMDHD2, CTSZ, GRN, RND3, PLPP2, GOLGA8A, CXCL8, ALDH1A1, NT5E, ENTREP1,
IGFBP6, HSPA6, COBL, SPOCK1, KLHL24, BHLHE41, PILRB, TRIM29, IRF9, EIF6, PDE4DIP, LAMP1, BLNK, RUNX1, IL1B, TFPI2, USP47, ATF3, IRAK1, ACADVL, MT1X, TGFA, CACNA1D, ENAH, CTAG2,
PROM1, ALDH3B1, ENTPD4, INAVA, DKK1, HTRA1, UCP2, CHD7, TBX3, TTC17, CEBPB, TAP1, EMP1, CYP1B1, MTCL1, MARCHF6, IFI44L, MICAL3, PPFIA1, PHIP, PTN, PPM1H, DNAJC2, DDX42, AREG,
GABARAPL1, ITSN2, ANO1, KLF2, EHD3, GOLGA8H, TFAP2C, DROSHA, MVP, EPS8L2, ORAI3, CKAP4, AGAP1, INSR, SMAD3, SOX9, CEMIP2, MYC, BCL3, ACTA2, GLOD4, MYBPC1, MICALL2

Link: https://ncbi.nlm.nih.gov/gene/11141
